# CPC012 HA1E 6H-11k-629s-10.0

Organism: Homo sapiens
Source: Enrichr library LINCS L1000 Chem Pert
Set type: genes differentially expressed after treatment with a drug or compound
Resource: https://clue.io/

Up-regulated or higher (88):
- RFX1 (regulatory factor X1)
- PLP1 (proteolipid protein 1)
- EIF1AX (eukaryotic translation initiation factor 1A X-linked)
- ASRGL1 (asparaginase and isoaspartyl peptidase 1)
- RFPL2 (ret finger protein like 2)
- PRX (periaxin)
- COQ8A (coenzyme Q8A)
- SPINK2 (serine peptidase inhibitor Kazal type 2)
- EMX1 (empty spiracles homeobox 1)
- DSP (desmoplakin)
- REEP4 (receptor accessory protein 4)
- SFRP1 (secreted frizzled related protein 1)
- AGL (amylo-alpha-1,6-glucosidase and 4-alpha-glucanotransferase)
- TRIM13 (tripartite motif containing 13)
- CEP76 (centrosomal protein 76)
- NUS1P3 (NUS1 pseudogene 3)
- STX1A (syntaxin 1A)
- CGREF1 (cell growth regulator with EF-hand domain 1)
- DNMT1 (DNA methyltransferase 1)
- GRID2 (glutamate ionotropic receptor delta type subunit 2)
- SLC38A7 (solute carrier family 38 member 7)
- NPEPL1 (aminopeptidase like 1)
- UBE2C (ubiquitin conjugating enzyme E2 C)
- SNCA (synuclein alpha)
- XK (X-linked Kx blood group antigen, Kell and VPS13A binding protein)
- EPHA3 (EPH receptor A3)
- CDC14B (cell division cycle 14B)
- SOD2 (superoxide dismutase 2)
- PTPRC (protein tyrosine phosphatase receptor type C)
- PLXNA1 (plexin A1)
- WASHC3 (WASH complex subunit 3)
- SOX11 (SRY-box transcription factor 11)
- SLC22A1 (solute carrier family 22 member 1)
- SPN (sialophorin)
- DENR (density regulated re-initiation and release factor)
- ADH5 (alcohol dehydrogenase 5 (class III), chi polypeptide)
- GRIK1 (glutamate ionotropic receptor kainate type subunit 1)
- SPPL2B (signal peptide peptidase like 2B)
- NPHP4 (nephrocystin 4)
- CCND2 (cyclin D2)
- CTF1 (cardiotrophin 1)
- COL8A2 (collagen type VIII alpha 2 chain)
- CTSE (cathepsin E)
- EIF4B (eukaryotic translation initiation factor 4B)
- PKLR (pyruvate kinase L/R)
- ADCY2 (adenylate cyclase 2)
- ENTREP3 (endosomal transmembrane epsin interactor 3)
- NQO2 (N-ribosyldihydronicotinamide:quinone dehydrogenase 2)
- RPA1 (replication protein A1)
- FERMT2 (FERM domain containing kindlin 2)
- AAK1 (AP2 associated kinase 1)
- MLEC (malectin)
- HLA-DRA (major histocompatibility complex, class II, DR alpha)
- ZNF821 (zinc finger protein 821)
- APMAP (adipocyte plasma membrane associated protein)
- RBM15B (RNA binding motif protein 15B)
- SRC (SRC proto-oncogene, non-receptor tyrosine kinase)
- SSTR3 (somatostatin receptor 3)
- BAHCC1 (BAH domain and coiled-coil containing 1)
- PODXL (podocalyxin like)
- ALG12 (ALG12 alpha-1,6-mannosyltransferase)
- SASH3 (SAM and SH3 domain containing 3)
- AASS (aminoadipate-semialdehyde synthase)
- CRYGC (crystallin gamma C)
- SLC38A6 (solute carrier family 38 member 6)
- C2CD5 (C2 calcium dependent domain containing 5)
- DNTTIP2 (deoxynucleotidyltransferase terminal interacting protein 2)
- CDH3 (cadherin 3)
- C5 (complement C5)
- RREB1 (ras responsive element binding protein 1)
- MARK1 (microtubule affinity regulating kinase 1)
- HSD17B11 (hydroxysteroid 17-beta dehydrogenase 11)
- DYNC2LI1 (dynein cytoplasmic 2 light intermediate chain 1)
- KCNQ2 (potassium voltage-gated channel subfamily Q member 2)
- CDHR1 (cadherin related family member 1)
- RPL18 (ribosomal protein L18)
- CRYGB (crystallin gamma B)
- TANK (TRAF family member associated NFKB activator)
- ENPP1 (ectonucleotide pyrophosphatase/phosphodiesterase 1)
- CPD (carboxypeptidase D)
- IDUA (alpha-L-iduronidase)
- CCL25 (C-C motif chemokine ligand 25)
- SERPINB3 (serpin family B member 3)
- RIMS2 (regulating synaptic membrane exocytosis 2)
- PLXDC1 (plexin domain containing 1)
- MNAT1 (MNAT1 component of CDK activating kinase)
- JMJD7 (jumonji domain containing 7)
- MTMR2 (myotubularin related protein 2)

Down-regulated or lower (21):
- ABCE1 (ATP binding cassette subfamily E member 1)
- ADD3 (adducin 3)
- AICDA (activation induced cytidine deaminase)
- ALDOA (aldolase, fructose-bisphosphate A)
- ANGPT2 (angiopoietin 2)
- APRT (adenine phosphoribosyltransferase)
- ATF7IP (activating transcription factor 7 interacting protein)
- CALU (calumenin)
- CEBPA (CCAAT enhancer binding protein alpha)
- CHD7 (chromodomain helicase DNA binding protein 7)
- CREBBP (CREB binding lysine acetyltransferase)
- FBLN1 (fibulin 1)
- GYG2 (glycogenin 2)
- HRH3 (histamine receptor H3)
- HSPA13 (heat shock protein family A (Hsp70) member 13)
- ID3 (inhibitor of DNA binding 3)
- KCNK7 (potassium two pore domain channel subfamily K member 7)
- MPP3 (MAGUK p55 scaffold protein 3)
- PPP6R1 (protein phosphatase 6 regulatory subunit 1)
- PTPN1 (protein tyrosine phosphatase non-receptor type 1)
- TIMM9 (translocase of inner mitochondrial membrane 9)
